# SA-1459975

Organism: Homo sapiens
Source: Harmonizome dataset LINCS L1000 CMAP Chemical Perturbation Consensus Signatures
Set type: small molecule perturbation
Association: gene-small molecule associations by differential expression of gene following small molecule perturbation
Measurement: gene expression by L1000 assay

Increased expression (1):
CDC25B
